Organism: Homo sapiens
Source: Harmonizome dataset DeepCoverMOA Drug Mechanisms of Action
Set type: drug perturbation
Association: gene-small molecule associations by differential expression of gene following small molecule perturbation
Measurement: protein expression by mass spectrometry

High expression (96):
HNRNPU, ALPK3, VAV1, PREX1, RPS25, MT1X, PIP, H1-2, ABCB1, CCDC158, MITD1, ZNF652, TBCA, TPM3, SBSN, TPM4, RPL36AL, BBS9, RPL23A, EEF1A1P5, KMT2B, STMN2, PKM, DYNLT3, F2RL1,
BAG3, CSTPP1, PRDX1, ARHGDIB, S100A2, RPS14, RPS26, ZYX, CAPZB, ANXA2, NAV2, JPT1, RPS18, RPL12, CFL1, TPM1, TPM2, STMN1, DOCK3, RPS20, LCP1, WTAP, RPL18A, S100A6, H2BC20P,
RPLP2, HMGB1, RPL28, CCDC57, DERPC, RPS3, ZNF627, OSTF1, METAP2, SPOPL, CASP10, ENO3, FUBP1, ANO8, RPL17, ZNF428, KHSRP, ATG14, ALDOA, CSTB, CDC26, H1-5, SELENOW, PPP1R2B, PGD,
ZDHHC8, EPDR1, PAICS, RCN1, PSME1, RPS17, HSPD1, YWHAZ, VIM, EIF4A2, LDHB, CAPN6, RPL7A, H3C1, RPL13A, HMGA1, AKAP6, IGF1R, FHIP1A, HSBP1, HSPE1

Low expression (100):
KCNN4 PARPBP BCOR ZSWIM9 ZNF394 ABHD13 DUOX1 SPIN4 FAT2 ZCCHC24 GJC1 TTYH3 ZNF114 SHPRH MOSPD3 ZNF449 HOXA7 SLC30A3 CCNDBP1 SAXO6 PIGW C6orf141 DHRS3 ORC3 ZBTB44
TMEM208 ZNF410 SLC30A6 CCDC110 TBX3 PHF1 SLC16A6 ORMDL1 HAS3 ZNF584 NAPEPLD UBL3 SPCS1 SP140 RAB6D LRFN4 NPHP1 SLC45A4 MINDY2 FRMPD3 SLC30A7 SRD5A3 HSPA8 CCAR2 SCD
RAP1B ZNF341 RASGRP2 LTBP3 SLC11A2 CKM ALDH1A3 IRAK2 EPOP TPST2 NKD2 DUSP5 IFITM3 STK17B JUN USP48 ARHGEF4 NEIL1 NRIP1 ZNF524 TRMT2B PMS1 MTARC2 ZKSCAN4 PRF1
KCNK1 ERG28 HFE RAD51B BCDIN3D DCLRE1C MPDU1 SRRD ANKRD13B NABP1 AGAP2 UPP1 PLA2G15 CHST15 OPA3 ERICH1 CYP4V2 GRAMD2B FLNB SH3RF2 CD63 BMP8A CAMKMT BCLAF3 BFAR

Gene list: Ramelteon
Link: https://pubchem.ncbi.nlm.nih.gov/compound/208902
